Gene list: JUN_KO_GDS4205_294_mouse_B lymphoid cells
Species: Mus musculus (genes given as human orthologs)
Database: Harmonizome dataset GEO Signatures of Differentially Expressed Genes for Gene Perturbations
Study: GDS4205
Link: http://www.ncbi.nlm.nih.gov/geo/query/acc.cgi?acc=GDS4205
Set type: gene perturbation
Association: gene-gene associations by differential expression of gene A following perturbation of gene B
Measurement: gene expression by microarray

Increased expression (208):
SERPINB1, MAP2K5, PDS5B, LRPAP1, CCR5, PPARGC1A, BMP1, GNA14, PCDH11X, OLIG3, ATP6V1G1, OTOGL, LRRC8D, ANO10, UCHL1, EGFL6, LIPT2, NFYC, GNPDA2, KARS1, CHST13, ARHGAP18, SUPT3H, FOXS1, ACTN1,
GDPD1, NUP160, GRIA2, TEAD1, UACA, PYM1, ZNF318, PSMC2, ZNF831, SLAMF9, TUBA1A, IFNGR1, TIFA, OGFOD1, SETD5, CPLX1, SAFB2, FBXO34, MKNK1, MAP2K2, AKR1E2, WDR72, PORCN, DYRK4, OLFML2A,
CALML3, PCGF6, NT5E, RTN1, RAB14, DNTT, AKR1C3, SNX10, ZFP36, TSPAN3, PDE7B, LRRC41, HEMGN, TRIM32, SCARF2, TRIM71, NUPR1, TRAPPC3L, FZD6, PPL, P2RY13, CD82, SLC25A13, PTGER4, TLR7,
CLYBL, CYYR1, ACY3, DUS1L, CYLD, TYROBP, ZFYVE9, TRIM50, RYR2, TAS1R3, GPR65, ARHGAP17, ATP6AP2, SDR42E1, PAIP1, LRRC8E, SLC15A3, BTLA, IMPDH2, IPO5, RNF43, SRR, SLC4A4, PCTP, UFC1,
TWIST1, ACTR1B, LMAN1, CHAC1, TSSC4, PLA2G7, KCNS1, ARHGAP5, BUB3, MGAT4A, PFDN5, APBB2, SEPTIN10, CCDC174, UBTD2, CPA2, MCMBP, TCF7L1, LHFPL1, TTC24, GMPPA, CCR2, HIBCH, TMEM47, CAPSL,
GLRB, TOP2A, MAP3K4, TUBB, INSL6, ZDHHC24, PRKCQ, ARHGAP12, MEF2C, SERPINB5, EGR1, CDH17, CENPB, RPS6KA6, PLA2G12B, RRM1, LDLRAD3, CELSR1, CDHR3, DRAM1, ELOVL4, RGS14, S100A14, EFTUD2, EPB41,
SHLD2, GULP1, PLA2G4A, OSR2, LANCL1, ICAM5, PMM2, OR13D1, CKB, GPR34, SCRN2, SLC6A9, DLGAP3, NEK9, PSMD11, PABPC1L2A, PAQR5, LIX1L, GIMAP4, ADH1C, ARL10, WIPI1, CTNND1, DAB2, MORC2,
MAGED1, COX14, CSNK2B, LTA, TLE5, CLPX, LARP4B, ADAD2, TRIB3, GPT2, P2RY12, SLAMF7, MVP, CTH, NSG2, UBQLN1, ZNF518A, EIF2AK1, ATP2B4, NCS1, TNFRSF19, MYH10, IGF1, PILRB, RHPN1,
GABRR3, H2BC1, TOR3A, CCND1, CAMK2B, LTN1, USP11, IFI30

Decreased expression (266):
PTP4A1, CHPT1, TMEM41A, PLXNA2, PTPN2, ZNF280B, DNAJC6, RAB8B, PRAMEF20, MED7, CHCHD2, LYSMD4, SLC22A15, GCNT1, VPS45, EMC4, ATXN1, H19, GALK2, SLC35F2, SLC49A4, MICALL2, VKORC1, SLC27A1, HMCN1,
CDK10, SYDE1, CA13, SH2D1B, BTBD16, MAF, FGL2, NEUROG1, PROP1, TAF3, CYP2B6, AIM2, BAG3, EXT1, EIF5B, CCDC71L, TDRKH, ZNF770, RASSF4, CEP70, HHIPL1, LGR4, TSPAN12, ITGA9, FBP2,
PROCA1, SEMA5B, EPC2, SLC2A1, ADGRE5, CTSO, IRGQ, RDH10, VRTN, GNG12, ST3GAL5, SEMA3A, RCCD1, ENTPD7, P3H3, RAI14, BCHE, NEU4, ZNF189, MSRB1, SOX21, FOXP4, GIMAP1-GIMAP5, EMID1, FADS3,
PHKA1, ITGA2B, SIRT1, DOCK8, INPP5A, PLP1, NQO1, CCR7, TNFRSF8, SLC25A53, RBFOX2, GABRR1, PHLDA3, VPS13D, FFAR2, PDE5A, RIBC1, MYO15A, CDK6, GRM7, HOXB9, MDFI, NETO2, E2F6, CLCNKA,
PJA1, CHD3, EIF5A2, SEZ6L, NSUN3, FOXD3, PRDM5, ZHX2, PRPF31, KCND3, BCL2L15, UBQLN2, SNAPC2, ENG, S100A1, UNC13D, BHLHE40, UBE2E3, PTPN21, SALL4, FSTL1, ADSS1, ACKR2, PTPN22, CD101,
TMC7, RASGRP1, LIN37, RIPK3, GREB1L, TMBIM4, DCXR, ZNF182, RGS1, CD36, ACER3, FOXF1, CPNE3, RAB32, PLEKHA8, CMC1, UMOD, NCR1, RCOR1, ZSWIM1, TM7SF3, OLFM3, TMEM82, RBMS3, SMIM24,
CDKN2A, RAB39B, GNAI1, EHD2, PLSCR4, CA2, TMEM168, RPN2, DAAM2, FGB, ADAMTSL5, LHX6, LCK, NOX1, GPR61, CMTM5, GRAMD2B, DTX4, CDKN1A, IL2RA, PTGIR, PLSCR1, RGS10, CYB5A, PLOD2,
SBNO1, GPAT2, MPZL1, RPGR, OGFRL1, POGLUT1, DDX3Y, TCEANC, CPEB2, CSMD3, MTRR, RNF130, ZFP30, ARMCX3, ZBTB20, MGST1, ENPEP, MAP2, RPLP2, GPHB5, SPIB, REXO1, CPNE2, DNPH1, BAZ1B,
ZWINT, OLIG2, CCNT2, RERE, VAT1L, CCDC13, CTSE, CAPN10, BPGM, ZNF443, TMEM108, IDS, ST3GAL4, ZNF462, DECR1, OGDHL, LIPT1, ABCC1, EMB, RIC8A, SLC18B1, HIGD2A, FRMD4B, LHFPL2, EGLN3,
MTREX, GOLM1, ELAVL3, THBD, CORO2A, SLC39A11, LURAP1L, ABCC3, KATNAL2, PLEKHB2, TCEAL9, GAPT, IGF2R, SLC35B1, CD19, MC1R, CD2BP2, IGFBP4, PTAR1, BEX3, FCGR2A, HMOX1, NPY1R, JUN, CBR1,
LAMB1, TMPRSS7, SPTBN1, ATOX1, GUCY2F, UBE2Z, MAP3K9, TNFRSF10A, PADI2, TUBB6, TAS2R40, PDP2, TTC39C, NAA50, RIC8B, PSRC1
